Organism: Homo sapiens
Source: Enrichr library Disease Perturbations from GEO
Set type: genes differentially expressed in disease samples or models against controls
Resource: http://www.ncbi.nlm.nih.gov/geo/

Up-regulated or higher (228):
GTF2H3, ZNF611, UBXN6, FGF14-IT1, HS3ST3A1, HYMAI, GP1BB, RGPD2, KLHL20, ZNF721, OPHN1, PRR11, FGF9, PCMTD1, USP1, PRC1, UNC45A, COX4I1, FAM241B, REV3L, TMBIM4, JARID2-AS1, UNG, LOC731932, CYP2R1,
GCNT3, NDRG1, TCF7, FLJ46875, TM9SF2, MUC4, LOC440570, PRPF19, ZNF695, ETFRF1, RPS6KC1, TSGA10, FAM89A, DDX59, TUBA1B, CFAP100-DT, GUCD1, MYL6B, MAN1B1-DT, RHEB, LOC100129380, GARIN6, DNASE2, LOC388882, NSUN6,
MIEF1, MSH3, SYCE1L, FKSG49, WIF1, LOC100289333, ARB2A, EIF4E, SPG21, SH3GL3, ZNF280B, SCD5, DNM1P46, RNF7, ERLN, SPACA3, SERF2, NUMBL, STK32C, LOC339988, LBH, SEC61B, SLC25A5, FAM209A, SUZ12P1,
LOC100507424, CKAP5, AP3S1, ELL, UHRF1, NACA4P, UBXN2A, FAM90A1, CMBL, TRIM4, CMKLR2, MEX3B, SLC35D4, LAMP1, GOLGA6L2, HCG2P7, IL1A, CSDE1, NAXD, ADAM21, PHF2, PECR, SFT2D2, ZDHHC23, NDUFB2-AS1,
IQCF6, JPT2, LOC84214, TSPYL4, FBXO7, ZZEF1, HHCM, PCAT6, LINC00906, PRO2214, TRBV27, SNX27, MCL1, AQP3, GAB2, CCDC152, GPR18, MAPRE1, SMURF1, PLEKHA5, FLJ25694, TLN1, LINC00917, CSTF3, HMGB1,
LOC100510697, SYNCRIP, HSPA1A, SEC14L1, FBXW12, NANOG, RBBP6, DNAJB2, ARHGAP22-IT1, DND1, SCP2D1, IPO9, ADA2, MT-ND6, BRWD1-AS1, SMG1P2, DNAAF3, IER3, XKR4, UNC5D, WFDC3, DBIL5P, DOCK3, SCARNA2, PLEKHA3,
LOC100506948, LOC284242, CPEB3, TDG, LINC01095, CAND2, EIF4G1, CDIP1, ACSS1, BTBD6, COA8, LRRC37A2, DYNLL2, DHDDS, SMKR1, MAL, FAM209B, HTRA4, AMMECR1L, PDPR, BAG5, DDI1, ISL1, ARMH4, FAM161B,
GSPT1, SHANK3, LOC100507279, HOXC6, INPP1, LEF1-AS1, SRSF2, PGF, ZNF541, PPTC7, RNF148, RWDD4, SLC30A3, PFN2, LOC100132884, NRARP, SPCS1, CEP164, PDE4C, PRINS, CGAS, LOC101927305, TRIM59, GET1, COLCA1,
RETREG3, TUBB6, PEX5, LINC01467, TENT5C, NXT1, SEC11A, LOC100507273, DAD1, RAB8A, LHX2, LYPD4, CBLN1, NT5C1B, TBC1D28, MAT2A, SCARNA17, KIAA0894, TSTD2, NDRG2, NOAZFP, COX20, METTL17, LOC283728, BCL7A,
TMEM190, GLIDR, HCAR3

Down-regulated or lower (372):
ABCA17P, ACSBG2, ACTB, ADM, ADO, AKAP19, AKAP4, AMZ2, ANKMY2, ANKRD20A9P, ANKRD7, ANXA2, ARPC2, ATMIN, ATP5IF1, ATP5MJ, ATP5MK, ATP5PF, B2M, BAZ1A, BEX3, BOD1L2, BRD2, C10orf62, C16orf82,
C2orf42, CABS1, CABYR, CALM2, CALR3, CATSPERZ, CCDC110, CCDC196, CCDC54, CCDC62, CCDC74A, CCDC83, CCDC92, CCNA1, CCT6B, CD24, CD81, CDIPT, CDKN3, CDR2, CEACAM6, CETN3, CFAP276, CHMP5, CHP1,
CIB1, CISD1, CLPB, CMC2, CMTM2, COPRS, COPS5, COX6C, COX7A2, COX7C, COXFA4, COXFA4L3, CRAT, CRCT1, CRISP3, CRNDE, CSNK2B, CST13P, CSTA, CXCL6, CXorf51A, CYB5R2, CYLC2, CYSTM1, DBI,
DDX3X, DGCR6, DHX15, DRG1, DSP, DYNLL1, DYNLRB1, DYNLRB2, DYNLT1, EEF1A1, EEF1A1P9, EEF1G, EEF2, EIF3E, EIF3H, ELOC, EMC2, EPB41L4A-AS1, ETNK2, FAM229B, FAM81B, FBL, FBXO25, FLG, FTH1,
FTH1P5, FTL, GABARAP, GABARAPL2, GGNBP2, GK2, GKAP1, GLT1D1, GNG10, GOLGA8G, GOLGA8H, GPRC5A, GPX4, GSG1, GSTM3, GTSF1, H2AZ1, H3-4, HBA1, HBB, HEMGN, HINT1, HK1, HMGB4, HSP90AA1,
HSPA4L, HSPA8, HUWE1, IFITM3, IGSF11-AS1, IL13RA2, IQCF4P, IQUB, ISCU, ITM2B, KARS1, KCTD13, KIF2B, KLHDC9, KLHL10, KPNA2, KRT15, KRTDAP, LAPTM4A, LCN2, LDHA, LELP1, LIMS3-LOC440895, LINC00467, LINC01002,
LOC100289098, LOC100506958, LOC100507408, LOC100507468, LOC100507572, LOC101927018, LOC284933, LOC285740, LOC389765, LOC399491, LOC401052, LPIN1, LTA4H, MAEL, MALAT1, MALSU1, MEA1, MFF, MICOS13, MIF, MISFA, MLF1, MORF4L1, MRFAP1, MRPS21,
MS4A14, MS4A5, MSMB, MT-ATP6, MT-CO1, MT-CO2, MT-CO3, MT-ND3, MT-ND4, MT2A, MTX1, MXD1, MYL6, NACA, NARS1, NBPF10, NBPF11, NBPF15, NDUFA13, NDUFA3, NDUFAF3, NDUFB3, NDUFS6, NEFH, NOSIP,
NPIPA1, NPIPB15, NPIPB5, NSMCE1, OAZ3, ODF2, OLFM4, OR7E35P, OR7E47P, OTUD6B-AS1, OVOS2P, PABPC1, PABPC3, PAIP2, PARK7, PDHA2, PELP1, PGP, PHF10, PIH1D2, PIN1, PIP, PJVK, PKD1P1, PLAAT1,
PLAT, PLCZ1, POC1B, POMP, POTEM, PPDPF, PPP1CC, PRM1, PRM2, PROCA1, PRPH, PSMA6, PSMC5, PSMG1, PTTG1, PTTG1IP, RAB11FIP5, RBBP7, REEP6, RGPD5, RGS2, RNASE11, RNF114, RNF157-AS1, RNF38,
ROPN1, ROPN1B, RPL10A, RPL11, RPL12, RPL13, RPL13A, RPL13AP6, RPL17, RPL22, RPL23A, RPL26, RPL27, RPL3, RPL30, RPL31, RPL32, RPL34, RPL35, RPL36A, RPL37, RPL37A, RPL38, RPL39, RPL4,
RPL41, RPL5, RPL6, RPL7, RPL7A, RPL8, RPL9, RPLP0, RPS11, RPS12, RPS13, RPS14P3, RPS16, RPS17, RPS18, RPS20, RPS23, RPS24, RPS25, RPS27, RPS27A, RPS28, RPS29, RPS3, RPS3A,
RPS4X, RPS6, RPS7, RSRC2, RTRAF, S100A8, S100A9, S100P, SAT1, SDCBP, SEMG1, SEMG2, SEPTIN7P9, SH3RF2, SLC25A33, SLIRP, SMCP, SNHG6, SPA17, SPANXA1, SPANXC, SPATA20, SPATA22, SPATA3, SPATA4,
SPATA42, SPATA6, SPINK2, SPINK5, SPMIP6, SPRR1A, SPRR1B, SPRR3, SRGN, SRP14, SRP9, SRRT, STARD13-AS, SYF2, TCP11, TEX26, TEX44, TEX46, TEX56P, TMA7, TMSB4X, TNP1, TOMM7, TPPP2, TPT1,
TPTE, TSACC, TSPAN6, TTC29, TUBA3C, TUBB4B, UBA52, UBB, UBC, UQCRB, UQCRH, USPL1, VCF1, VDAC2, WASHC3, WDR82, YBX2, YWHAQ, ZBTB20-AS1, ZC3H11D, ZPBP, ZPBP2

Gene set: Teratospermia UMLS CUI-C0919628 human GSE6872 sample 953
Study: GSE6872
